# PPARG OE MOUSE GSE2192 CREEDSID GENE 865 UP

Organism: Mus musculus (genes given as human orthologs)
Source: ChEA3 benchmark signatures
Content: genes that go up after a single transcription factor is knocked out, knocked down or overexpressed (GEO study)

Genes (269):
LPIN1, ME1, MMUT, ALDH9A1, BCAT2, ATP5F1C, S100A1, SARAF, MRPL30, COL4A2, GPD1, RPLP0, LDHA, NDUFS3, CDKN2C, SUCLG2, PGLS, SREBF1, PSAT1, COX7C, TALDO1, RAN, LDHB, NHP2, LRRC58,
NDUFB9, YBX1, CAVIN1, COQ9, PGM2, PSMB3, DLD, APOC1, MRAP, ECH1, ACLY, PEX11A, ACO2, HSDL2, PCK1, TKT, NDUFA8, ADIPOQ, PDHB, MGST1, SUCLG1, PLIN4, UQCRC1, PSMA5, BCAP31,
SOD1, RPL41, GRPEL1, PPA1, GCSH, PSMA1, MRPL51, HIBADH, DLST, COX7A2L, GPX4, PABPC1, DGAT1, PGAM1, COX6C, PIM3, HMGB3, CBR3, SLC25A5, MDH2, IDI1, ATP5PO, HSPE1, CYCS, NDUFB11,
TFRC, HSD17B12, COX5B, TRAF4, TMEM134, GPC1, GAPDH, NDUFB10, CORO1B, PHB2, PRDX1, CS, SLC27A1, MCCC1, COX7B, MRPS34, THRSP, PRKACA, ACAT2, NDUFS2, NSDHL, RETSAT, AKT2, MRPL37, SLC5A6,
HSP90AA1, YWHAB, ATP5F1A, NDUFA2, RPS2, REEP6, H2BC4, ETFA, IVD, COX6A1, PLIN2, NT5DC2, NDUFV3, NPC2, PPP2R5A, TSPO, ANXA2, FABP5, KCNJ9, RTN3, HSPA9, NDUFC1, CHP1, LPCAT3, NABP1,
CFD, TIMM17A, GNPAT, EPHX2, NDUFS1, TPI1, GYS1, DIPK1B, ACSL1, NDUFB3, SLC25A1, MRPL12, ATP5MK, ATP1B3, RPL39L, MKNK2, YWHAG, MSMO1, ARL2BP, OGDH, SDHB, FDPS, AGT, CYC1, FLNB,
HADHB, PRNP, MTCH2, PRDX3, DECR1, REEP5, CIDEC, NDUFB2, NDUFB5, ECHS1, PSME2, RPS6, SLC25A10, PPIA, AIFM1, SDHC, UQCR11, NDUFB6, AK2, NDUFB8, FASN, RNF11, CYB5B, COL4A1, FTH1,
MGST3, HADH, SLC25A39, HSPD1, ETFB, CAT, RGS2, TOB1, TIMM23, BCKDHB, ADIPOR2, UQCRQ, CEBPB, QDPR, STAT5A, COX7A2, FADS1, HPRT1, SORBS1, NDUFAB1, UBC, GSTZ1, UBD, GPAM, MARCHF6,
ANGPTL4, NUPR1, FABP4, TOMM7, PSMB7, ACOT7, SDHD, STARD7, TXN2, ACADS, POLR2L, PRXL2A, ADIG, NDUFV1, CLIC4, DNAAF10, CMBL, UQCRC2, H2AC16, EEF1A1, PPP2R1B, SLC1A5, CYB5A, RARRES2, LONP2,
CAVIN2, LPL, ORMDL3, UQCRH, NDUFA9, MLF2, UQCRB, UQCR10, ABHD5, ALAS1, TIMM13, NOCT, IDH1, RPL7A, GHITM, MRPS24, MRPL16, HSPA8, HMGCS1, IFI27, SAMM50, ACADM, SCARB1, CRAT, CPT2,
ACOX1, LIPE, ECI2, NDUFS5, G0S2, ATP6V0B, SFXN1, PNPLA2, ECI1, ATP5F1D, DBI, MRPS18A, NDUFV2, CHCHD3, H2AC6, SCP2, ACAA2, ALDOA, UBB
